Set: BRD-K39580048_arg-a1-2 BRD-K39580048_A375_6.0_h_10.0_um
Species: Homo sapiens
Database: Harmonizome dataset LINCS L1000 CMAP Signatures of Differentially Expressed Genes for Small Molecules
Set type: small molecule perturbation
Association: gene-small molecule associations by differential expression of gene following small molecule perturbation
Measurement: gene expression by L1000 assay

Increased expression (66):
1060P11.3, APOC1, ATF3, BAG3, BTG2, CCN1, CDKN1A, CHI3L1, CHIC2, CLIC4, CXCL8, DDIT3, DNAJB1, DUSP1, DUSP2, EGR1, EGR2, EGR3, ELOVL5, EMP1, F3, FOS, FOSB, GADD45B, GFAP,
GPM6B, HMGCS1, HMOX1, HSPA1A, HSPA6, HSPB1, HSPH1, IER2, IER5, INSIG1, JUN, JUNB, LPL, MAFF, MMP7, MT1E, MT1M, MYC, NEAT1, NR4A1, NR4A2, NR4A3, OSER1, PCDH9, PDGFA,
PELI1, PMP2, PPP1R15A, RGS2, RHOB, RNMT, SERPINF1, SERTAD2, SGK1, SIK1, SLC2A3, TACSTD2, TOMM20, XIST, ZBTB20, ZFP36

Decreased expression (25):
AHR, ANPEP, AREG, ASPH, CADPS2, CCNF, CXCL5, CYP1B1, FAM13A, H4C3, IMP3, LRRFIP1, MACF1, MAGEA3, MAGEA6, MTDH, MTERF3, NPY1R, PCGF2, POSTN, PRAME, PTGER3, SDC2, SERPINE2, STC1
